gibberellic acid-7330
Homo sapiens, Harmonizome dataset CMAP Signatures of Differentially Expressed Genes for Small Molecules

Set type: small molecule perturbation
Association: gene-small molecule associations by differential expression of gene following small molecule perturbation
Measurement: gene expression by microarray

Increased expression (96):
ADAM19, ADCY1, AK1, AKAP8L, AP5Z1, APAF1, APBA1, CACNA1D, CD70, CFLAR, CLCN5, CYRIB, CYSLTR1, DAG1, DFFB, EFNA3, EHBP1L1, ELAC2, EMC1, FAM120C, FAM169A, FZR1, GRTP1, HFE, IFT27,
IL1B, IRS2, ITGB1, ITPK1, KCNG1, KCTD17, KCTD7, KLF13, KLF6, KLF9, KLHL20, KMT2A, LAMP1, LMF2, LRRC14, LRRC37A3, MAPK8IP3, MINK1, MTA1, MTRF1L, NAIP, NF1, OR1D2, PDE3B, PDK3,
PHLDA1, PIGN, PLK4, PPP5C, PRELID3A, PROS1, PRPF18, PTPRS, PXN, QTMAN, RABGAP1L, RAD23B, RAD52, RECQL5, REL, RGS12, RHOBTB2, RND1, RP2, RPL18, RTL10, RTN2, SAP30, SECTM1, SHANK2,
SLC52A1, SLC7A1, SMG7-AS1, SOCS3, SORT1, SUGP1, THOC5, THRAP3, TMPRSS4, TOP3B, TRBC1, TSC22D4, WAS, WDR1, ZER1, ZFP64, ZNF324, ZNF44, ZNF500, ZNF783, ZSCAN12

Decreased expression (99):
- SLC12A8 (solute carrier family 12 member 8)
- GPATCH2L (G-patch domain containing 2 like)
- SLC16A6 (solute carrier family 16 member 6)
- ABCC4 (ATP binding cassette subfamily C member 4 (PEL blood group))
- IFI6 (interferon alpha inducible protein 6)
- GTF3C5 (general transcription factor IIIC subunit 5)
- SMA4
- AFF4 (ALF transcription elongation factor 4)
- ZNF580 (zinc finger protein 580)
- C14orf93 (chromosome 14 open reading frame 93)
- CRYBB2P1 (crystallin beta B2 pseudogene 1)
- IRF7 (interferon regulatory factor 7)
- CTDP1 (CTD phosphatase 1)
- TMCC2 (transmembrane and coiled-coil domain family 2)
- UBQLN4 (ubiquilin 4)
- PLA2G3 (phospholipase A2 group III)
- NCAM2 (neural cell adhesion molecule 2)
- SEMA4D (semaphorin 4D)
- FKBP10 (FKBP prolyl isomerase 10)
- CHAC1 (ChaC glutathione specific gamma-glutamylcyclotransferase 1)
- ETAA1 (ETAA1 activator of ATR kinase)
- GPC3 (glypican 3)
- BBS10 (Bardet-Biedl syndrome 10)
- JUNB (JunB proto-oncogene, AP-1 transcription factor subunit)
- VPS39 (VPS39 subunit of HOPS complex)
- NDE1 (nudE neurodevelopment protein 1)
- ADCY6 (adenylate cyclase 6)
- MC1R (melanocortin 1 receptor)
- RAB3IL1 (RAB3A interacting protein like 1)
- ASH1L (ASH1 like histone lysine methyltransferase)
- NOCT (nocturnin)
- SCN1B (sodium voltage-gated channel beta subunit 1)
- GFPT2 (glutamine--fructose-6-phosphate transaminase 2)
- MRM1 (mitochondrial rRNA methyltransferase 1)
- CFD (complement factor D)
- TOLLIP (toll interacting protein)
- TARP (TCR gamma alternate reading frame protein)
- VASH1 (vasohibin 1)
- BATF (basic leucine zipper ATF-like transcription factor)
- TRAPPC14 (trafficking protein particle complex subunit 14)
- MACROH2A2 (macroH2A.2 histone)
- APBB3 (amyloid beta precursor protein binding family B member 3)
- SH2B3 (SH2B adaptor protein 3)
- RASSF1 (Ras association domain family member 1)
- ONECUT2 (one cut homeobox 2)
- RPS6KA4 (ribosomal protein S6 kinase A4)
- CLDN15 (claudin 15)
- WDR62 (WD repeat domain 62)
- ZCWPW1 (zinc finger CW-type and PWWP domain containing 1)
- RANBP17 (RAN binding protein 17)
- FLT4 (fms related receptor tyrosine kinase 4)
- TMEM121 (transmembrane protein 121)
- DDIT3 (DNA damage inducible transcript 3)
- CCDC85C (coiled-coil domain containing 85C)
- CTNNBIP1 (catenin beta interacting protein 1)
- CDON (cell adhesion associated, oncogene regulated)
- TTLL1 (TTL family tubulin polyglutamylase complex subunit L1)
- BMP4 (bone morphogenetic protein 4)
- ZNF747 (zinc finger protein 747)
- DGAT1 (diacylglycerol O-acyltransferase 1)
- DNALI1 (dynein axonemal light intermediate chain 1)
- DECR2 (2,4-dienoyl-CoA reductase 2)
- LIN7B (lin-7 cell polarity scaffold B)
- AXIN1 (axin 1)
- DYNC2H1 (dynein cytoplasmic 2 heavy chain 1)
- GSTCD (glutathione S-transferase C-terminal domain containing)
- MGC12488
- SLC75A1 (solute carrier family 75 member 1)
- STRN (striatin)
- STARD3 (StAR related lipid transfer domain containing 3)
- RPUSD2 (RNA pseudouridine synthase domain containing 2)
- B4GALT2 (beta-1,4-galactosyltransferase 2)
- VPS33A (VPS33A core subunit of CORVET and HOPS complexes)
- LMO2 (LIM domain only 2)
- PRPH (peripherin)
- ZC3H3 (zinc finger CCCH-type containing 3)
- TMC7 (transmembrane channel like 7)
- SLC9A2 (solute carrier family 9 member A2)
- POTEKP (POTE ankyrin domain family member K, pseudogene)
- IFITM1 (interferon induced transmembrane protein 1)
- KMT5A (lysine methyltransferase 5A)
- ST3GAL5 (ST3 beta-galactoside alpha-2,3-sialyltransferase 5)
- HCAR3 (hydroxycarboxylic acid receptor 3)
- DYSF (dysferlin)
- CRYZL1 (crystallin zeta like 1)
- TUT1 (terminal uridylyl transferase 1, U6 snRNA-specific)
- KLF7 (KLF transcription factor 7)
- PCDHA6 (protocadherin alpha 6)
- THBS3 (thrombospondin 3)
- RNF25 (ring finger protein 25)
- FBXO31 (F-box protein 31)
- OLFML2A (olfactomedin like 2A)
- LYPLA2P1 (LYPLA2 pseudogene 1)
- WDR91 (WD repeat domain 91)
- SLC26A2 (solute carrier family 26 member 2)
- RNF123 (ring finger protein 123)
- IL17RB (interleukin 17 receptor B)
- ADCY7 (adenylate cyclase 7)
- ERCC4 (ERCC excision repair 4, endonuclease catalytic subunit)
